# GPR114 knockdown 96h HEPG2

Organism: Homo sapiens
Source: Enrichr library L1000 Kinase and GPCR Perturbations
Set type: genes differentially expressed after knockdown, knockout, mutation or overexpression of the named gene
Resource: https://clue.io/

Up-regulated or higher (300):
AAMDC, ABCD1, ABHD17A, ABHD8, ACKR5, ACRV1, ACSM1, ADARB2, ADIPOR1, AGTR2, AIP, ALAD, ALDOAP2, AMELX, AMH, ANGEL2, APC, AQP2, ARF3, ARHGAP1, ARMC1, ARMCX4, ARR3, ATXN10, ATXN2,
BBS9, BCAN, BTD, CACNA1I, CACNB4, CAPN10, CCDC69, CCDC81, CCIN, CCKBR, CD244, CDK17, CEACAM4, CEMP1, CEND1, CERNA1, CIITA, CNOT4, CNTRL, COPS8, COQ9, CORT, CPSF1, CPSF4, CREBZF,
CSDC2, CSNK1E, CTRL, CUL4A, CYB561, CYRIB, DBH, DCAF6, DCUN1D2, DELEC1, DLGAP1, DLX5, DLX6, DNAJA4, DNM1, DRD1, DTNA, DTNB, EIF4A2, ELAVL2, ELMO1, EPN3, ESR1, ETV6, EVI5,
EVX1, EXTL1, FAM90A1, FBXL6, FCN2, FGF16, FGF5, FLAD1, GABRR2, GALNT8, GAPDH, GGTLC2, GJA9, GJC2, GLE1, GNAI1, GOLGA4, GPR157, GPR162, GPR173, GPR25, GPR37, GPR75, GRIA1, GRK1,
H4C2, HAP1, HCRTR1, HHIPL2, HIF3A, HIGD1B, HIPK2, HLA-A, HLA-C, HLA-DMA, HOXA3, HOXA6, HOXD1, HR44, HRC, HS2ST1, IBA57, ICAM5, IDI2-AS1, IFNA10, IFNA17, IL16, IL5RA, IMPG2, INPP4A,
INPP4B, INS, KATNB1, KCNJ14, KCNJ5, KCNMB3, KCNQ4, KDM7A, KIAA1549L, KLHL26, KLHL4, KRT33B, KRT38, LEPR, LGI2, LILRA5, LINC01565, LMAN1L, LOC100131510, LOC100131532, LOC100134713, LRRC36, LTF, LYRM2, MAGEA10,
MAP3K13, MAPK4, MAST3, MC2R, MCRS1, MED14, MEF2D, MICAL2, MIR600HG, MIR622, MPP2, MRPS18C, MTSS2, MTX2, MYBPC3, MYL7, MYT1L, NAA40, NALF1, NCAN, NCOR1, NECAB3, NEUROD2, NFKBIL1, NGLY1,
NIF3L1, NME8, NPPC, NPR3, NR2F1, NSDHL, NT5DC3, NUDT3, NXPH4, OCRL, OGFOD1, OLR1, OR2H2, OR3A3, OR7E19P, OR7E87P, PARP6, PDAP1, PDE4D, PDE6B, PDE6D, PDPR, PEX16, PIGB, PIP5K1A,
PISD, PLAC4, PLCB1, POLR2J, POM121, POR, PPARA, PPP6C, PRPH2, PSG3, PSG6, PTGDR, PTK7, PTPN21, PTTG2, PYROXD1, QPCTL, QTGAL, RAB27A, RAB6A, RAN, RAPSN, RBBP9, RBM5, RBMY2FP,
RFPL3, RHPN1-AS1, RIPPLY3, RNF114, RNF24, RNF41, RPL37, RPS6KA5, RTF1, RUNX2, SAXO6, SCN1A, SEMA7A, SERHL2, SIKE1, SLC12A5, SLC1A6, SLIT1, SMG7-AS1, SNCA, SNX29, SPICE1, SRI, SSX2IP, ST8SIA5,
STEEP1, STIM1, SULT1E1, TAF5L, TAF9B, TASL, TEF, TEKT2, TEX12, THNSL1, THPO, TIMM22, TINF2, TK2, TMEM255A, TNFSF18, TNNI3K, TNR, TOE1, TOR3A, TRMT2A, TSPOAP1, TUBGCP4, TXLNG, TXNDC15,
TXNL4B, UBE2O, UBXN4, UFD1, UGGT2, ULK2, UTP25, VDAC1, VN1R1, VPS28, VPS39, VPS53, WDR25, WDR76, WHRN, WNT11, WT1-AS, YPEL1, ZC3H7B, ZNF335, ZNF484, ZNF500, ZNF613, ZNF749, ZNF814

Down-regulated or lower (300):
ABCB6, ACAP1, ADAM2, ADSL, AGFG1, ANKHD1, ANKS1B, ANKZF1, APEH, APOL6, ARHGEF5, BAG6, BBS7, BCL2L14, BORCS8, CA14, CASKIN2, CCDC82, CCNT2, CD1A, CDC25A, CDK6, CENPA, CFAP410, CLDN9,
CLK3, CLUH, CLUHP3, CMTR1, COA7, COL7A1, COLGALT1, CORO1B, CPN2, CRCT1, CRTC1, CSE1L, CSPG4, CSTF1, CTSD, CYB561D2, DCTD, DGKE, DHFR, DHX15, DIO3, DNAH2, DNAJC11, DTX2P1-UPK3BP1-PMS2P11, DUSP8,
DYM, DYNC1I2, EGLN2, EIF2AK2, EIF2B4, EIF3J, ELF4, ELOVL1, ENOSF1, ENTREP3, EPPK1, ERF, EXOC2, EXOC6B, EXOSC10, FAAP100, FAF1, FAM184A, FBXL4, FBXL8, FHIP2B, FKBP1B, FKBP6, FKBP8, FPR2,
FUT4, FUT6, GDF15, GFOD3P, GFRA1, GFRA3, GGT1, GHR, GJB3, GLRA1, GLRX3, GLS, GPATCH4, GPD1, GPKOW, GPR31, GPR39, GTF2E2, GTF2H1, H1-1, H2AC4, H2BC3, H4C5, HABP4, HCG4,
HCRT, HDAC6, HERC6, HIC1, HINFP, HIP1R, HIVEP3, HNRNPA1, HNRNPM, HOXA5, HSPA12A, HSPBP1, IGFBP6, IL1RN, IL36RN, IMPA2, IRF1, IRF3, IST1, JAK3, KAT8, KCTD9, KHDRBS3, KIAA0040, KLF3,
KLHL25, KLK7, KPNA3, KPNA4, KRT8P12, LBR, LCAT, LFNG, LIG1, LMAN2, LOC339290, LOC79999, LSM5, MAP2K5, MED28, MED8, MFHAS1, MGAT1, MIS12, MKI67, MPPED1, MRPL3, MRPL39, MRPL44, MRPS12,
MRPS18A, MTMR8, NAB1, NCAPG2, NDUFS7, NEFM, NEU2, NGF, NMRK2, NOC4L, NOP14, NOP16, NSA2, NSD3, NUP62, OR1F2P, OTUD4, P3H1, PACSIN2, PANK4, PANX1, PCSK5, PDCD2, PDS5A, PDS5B,
PES1, PFN1, PHLDA2, PIM2, PIP5K1C, PITX3, PKP3, PLD3, POF1B, POLR3B, POLR3G, POLR3K, PPAN, PPP1R13L, PPP2R1B, PPP2R2D, PRKCG, PRMT7, PRRX2, PSD4, PSMB6, PSME1, PTAFR, PTK6, RAB11FIP2,
RASSF7, RBM19, RFPL3S, RHBDD3, RHOG, RIF1, RNF122, RPL3L, RPL6, RPN1, RPS3, RPS6, RRP15, RRP7A, RRP8, RTCB, SACK1E, SCFD1, SCML2, SCNN1G, SCTR, SDHB, SEC24C, SEC61B, SEMA4F,
SERPING1, SETBP1, SF3B1, SGSH, SHBG, SHLD2, SKAP2, SLC19A1, SLC25A44, SLC29A3, SLC30A1, SLC4A7, SLC5A5, SMAD6, SMYD5, SNRPA1, SNRPB2, SNRPE, SNTB2, SOCS3, SP2, SPECC1L, SPOCK2, SRF, SRRM1,
ST13, STAP2, STK25, SUCLG2, SULT4A1, SUN1, TBC1D22B, TBX4, TCP1, TFE3, TGDS, TGM3, THAP1, THEM6, THOC1, TIMM50, TJP1, TMED5, TMEM248, TMPRSS5, TNFSF11, TNXB, TOMM40, TPPP, TRAC,
TRGV5, TRIM21, TRMT1L, TSR1, TTLL12, TUBB2A, UBASH3A, UBTF, UNC93A, URM1, UTP18, VWA1, VWA7, WDCP, WTAP, ZBP1, ZCCHC8, ZMIZ1, ZNF175, ZNF200, ZNF337, ZNF460, ZNF771, ZNF8, ZNF813
